CPC016 A549 6H-mifepristone-10.0
Homo sapiens, Enrichr library LINCS L1000 Chem Pert

Set type: genes differentially expressed after treatment with a drug or compound
Resource: https://clue.io/

Up-regulated or higher (166):
ACAA2, ACD, ACLY, ADRA1A, ALOX5AP, ARHGEF12, ATP6V0B, B9D2, BMP3, BRD3OS, CA3, CCKAR, CDH3, CEP76, CPD, CTSL, CYP2A7P1, CYP2W1, DBI, DCAF11, DDX28, DICER1, DTNA, DTX2, DYNC1LI2,
EDEM1, EHD2, ETS1, EXT1, F2RL1, FAM182B, FASTKD5, FOXM1, GABPB1, GLUL, GSAP, HAVCR1, HERPUD1, HNRNPA3, HSPA1L, HSPG2, HTR5A, HUNK, HUS1, ID3, ID4, IDH3B, IDUA, IFNA14, IFNW1,
IGHM, IGHMBP2, IGKC, IL13RA1, IL16, IL22RA1, INF2, ING1, INPP5B, ITGA2B, ITGB1BP1, ITGBL1, ITIH4, ITPR1, JUN, KAT8, KCNK5, KDM4A, KDM5B, KIF22, KNG1, KRT4, L1CAM, LDB1, LILRB3,
LMO4, LOC145678, LPAR2, LPCAT4, LRP3, LSM14A, MAP2K2, MARS1, MEIS3P1, MGAT4C, MLEC, MPZL1, MT1G, MTMR7, MYCBP2, NASP, NBR1, NCAPD2, NCR3, NEMP1, NEU2, NFATC3, NOS2, NPAS2, NPHP4,
NPRL3, NRF1, NRP1, NUSAP1, OAT, OCEL1, OLFML2B, P2RY2, PATJ, PCBD1, PCNA, PDK3, PGAM1, PHKA1, PIGF, PIP, PIP4K2A, PLCE1, PNP, PPFIBP2, PPIA, PPP1CA, PREPL, PRMT8, PRPF4,
PRPSAP2, PRR14, PSG3, PTPN22, QKI, RAB11FIP2, RBKS, REEP4, RPS6KB1, RREB1, RTN3, SIGLEC8, SMAD3, SOS2, ST8SIA3, SULT1E1, SYNRG, TAF4, TALDO1, TANC2, TAOK2, TAPBPL, TBC1D1, TBX10, TBX2,
THAP9, TJAP1, TMEM161A, TNFRSF25, TNK2, TOX4, TRAPPC6A, UBE3C, USP15, WASHC4, WSB1, YIPF1, YME1L1, ZNF646, ZWILCH, ZWINT

Down-regulated or lower (111):
ATP2A3 B3GALT1 ASGR2 ADGRB3 EHMT1 EIF1AX ETS2 PUM2 ADAMTS2 FRMD4B APOC4 ESRRA DIAPH1 TPM1 ATXN7L1 C9 AKR1C1 DNAL4 CCL5 ADM BLOC1S1 EMX1 BIN1 GHITM ARPP19
ZNF91 ADPRH DICER1 HESX1 CALM1 CASP10 CENPM DPY19L2P2 AP3S2 ZNF862 HIKESHI B4GALT3 BABAM2 ASMT COMT C6orf62 SLC25A16 DNAJC4 ASCL1 ARHGAP25 EEF1D QTMAN COL8A1 DENR ACADL
DHRS2 CIB2 ARMH3 ETHE1 CPS1-IT1 CYP2C9 CTNND1 ESS2 HCG4 ATG12 HADHB CHD3 EHD1 GPATCH8 BLK HADHA ADGRB1 CEP135 DNPH1 ARRB2 GP2 DNAH3 BLNK ARF1 AMIGO2
ABHD5 BNC2 B3GAT1 CCL19 GBX2 FMO2 DKFZP547G183 BCAT1 CLNS1A CPSF6 BEND5 CSTF1 GABRA4 SOX4 BAHD1 CD8B CHI3L1 NR2C2 ESRP2 GOLPH3L CACNB1 CRYZL1 SPX BBX ZMIZ1
DLG3 DEPDC5 AMZ2 ANGPTL2 ASAP3 E2F4 AQP1 CPS1 TNFRSF4 GDI2 CNTLN
